# CPC014 ASC 24H-hy-11005-10.0

Organism: Homo sapiens
Source: Enrichr library LINCS L1000 Chem Pert
Set type: genes differentially expressed after treatment with a drug or compound
Resource: https://clue.io/

Up-regulated or higher (39):
ADRA1A AGRN AKAP13 ARHGAP28 ARL6IP4 ATRX BIN3-IT1 CD40 CD81 CENPN CEP135 COLQ CTRB2 CUL9 DDB2 DEFB1 DIPK2B DPH2 EHD2 EPS15 ESR1 GABBR2 HTR3A IL16 ITPR3
KCNQ1 LAMP2 LPAR2 MYO1F NPBWR2 NR4A3 NUCB2 PPFIBP2 PRL PRRC2C RARB RASGRF1 ST3GAL6 ZNF407

Down-regulated or lower (30):
ABCF2 ABHD2 ADAP2 ANXA9 APOE BAD C2 CALR CHN2 CORO1A CRNN DNAJC7 EIF3M ELAVL1 EML3 FAM120A FGF5 HLA-DMA HLA-DRA HRH4 MYL9 NKAPD1 NOP14-AS1 NRIP1 PLEKHM1
RALGDS RFX5 SH3BP5 SLC5A6 VPS72
